Set: CPC014 HA1E 6H-ei-263-10.0
Species: Homo sapiens
Database: Enrichr library LINCS L1000 Chem Pert
Set type: genes differentially expressed after treatment with a drug or compound
Resource: https://clue.io/

Up-regulated or higher (105):
NR1H2, AURKA, HFE, EHD2, DHTKD1, SLC35A1, VAPB, FZD8, ARMH3, ELAC2, ABCD3, ITFG2, CCR9, DMAC2, CDC40, CCND2, RGS2, APOE, COMMD4, DDX54, LIPA, HCK, ALOX12B, NR1I2, LYRM9,
TMEM248, ACTL8, B4GALT3, FRY, UTP14A, ARID5B, ALOX12, EEF1E1, CIAO3, ATP2B1, CD3G, BAP1, RPL28, SMYD3, ATP2B3, UBE2C, GALNT2, PTPN6, GNAT1, FOLH1, GYS1, CNOT4, GLRA3, SYK, IPO9,
FLNC, NHLRC2, HOMER2, FOXC2, CHRNA4, CENPF, FAM149B1, PWP1, BHLHE40, PRKD2, SPEN, AMDHD2, BAHCC1, XPO7, ALDH7A1, C7, B9D1, NPC1, STK38, CYP3A7, ATAD3A, OSGIN1, ANKRD10, DYRK1B, UBQLN2,
FBXL12, REG1CP, BCLAF1, GPR107, HTR3A, ECD, GPC1, ZNF10, AP2S1, CEP104, HDAC6, CD4, ZNF821, DNAH9, COBL, PSMA7, HNF4G, ARHGAP35, ITGA6, IFNA2, EN1, CACNG5, DDX28, PIGH, ZFPL1,
GIN1, PPP2R5A, CA4, CACNG4, DNAAF2

Down-regulated or lower (125):
- ABCE1 (ATP binding cassette subfamily E member 1)
- ACTL7A (actin like 7A)
- ADAM28 (ADAM metallopeptidase domain 28)
- ADARB1 (adenosine deaminase RNA specific B1)
- ADCY3 (adenylate cyclase 3)
- ADH5 (alcohol dehydrogenase 5 (class III), chi polypeptide)
- AGRN (agrin)
- AICDA (activation induced cytidine deaminase)
- AKAP7 (A-kinase anchoring protein 7)
- ALDH9A1 (aldehyde dehydrogenase 9 family member A1)
- ALDOA (aldolase, fructose-bisphosphate A)
- AOAH (acyloxyacyl hydrolase)
- AP3D1 (adaptor related protein complex 3 subunit delta 1)
- APBA1 (amyloid beta precursor protein binding family A member 1)
- APPBP2 (amyloid beta precursor protein binding protein 2)
- ARPC2 (actin related protein 2/3 complex subunit 2)
- ATF5 (activating transcription factor 5)
- ATXN3 (ataxin 3)
- BABAM2 (BRISC and BRCA1 A complex member 2)
- BBIP1 (BBSome interacting protein 1)
- BICD2 (BICD cargo adaptor 2)
- BIRC3 (baculoviral IAP repeat containing 3)
- CACNA1I (calcium voltage-gated channel subunit alpha1 I)
- CACYBP (calcyclin binding protein)
- CAPN1 (calpain 1)
- CCDC92 (coiled-coil domain containing 92)
- CD55 (CD55 molecule (Cromer blood group))
- CDC14A (cell division cycle 14A)
- CDKN2AIP (CDKN2A interacting protein)
- CEBPB (CCAAT enhancer binding protein beta)
- CHRNB1 (cholinergic receptor nicotinic beta 1 subunit)
- CHST5 (carbohydrate sulfotransferase 5)
- CLEC1B (C-type lectin domain family 1 member B)
- CNTLN (centlein)
- COMT (catechol-O-methyltransferase)
- COPB2 (coat protein complex I subunit beta 2)
- CORIN (corin, serine peptidase)
- COX7C (cytochrome c oxidase subunit 7C)
- CPA2 (carboxypeptidase A2)
- CRY2 (cryptochrome circadian regulator 2)
- CRYZ (crystallin zeta)
- CTSD (cathepsin D)
- DAG1 (dystroglycan 1)
- DHX9 (DExH-box helicase 9)
- DICER1 (dicer 1, ribonuclease III)
- DOC2B (double C2 domain beta)
- DOCK6 (dedicator of cytokinesis 6)
- DPT (dermatopontin)
- EGFR (epidermal growth factor receptor)
- EHD2 (EH domain containing 2)
- EIF3M (eukaryotic translation initiation factor 3 subunit M)
- EIF4G3 (eukaryotic translation initiation factor 4 gamma 3)
- EIF5B (eukaryotic translation initiation factor 5B)
- EPAS1 (endothelial PAS domain protein 1)
- ERG (ETS transcription factor ERG)
- EVI5 (ecotropic viral integration site 5)
- EZR (ezrin)
- FAM135A (family with sequence similarity 135 member A)
- FASTKD1 (FASTK mitochondrial RNA regulator 1)
- FLT1 (fms related receptor tyrosine kinase 1)
- FOXG1 (forkhead box G1)
- FOXM1 (forkhead box M1)
- GAPDH (glyceraldehyde-3-phosphate dehydrogenase)
- GATA3 (GATA binding protein 3)
- GGA1 (golgi associated, gamma adaptin ear containing, ARF binding protein 1)
- GJD2 (gap junction protein delta 2)
- GPR161 (G protein-coupled receptor 161)
- GRK2 (G protein-coupled receptor kinase 2)
- GYG2 (glycogenin 2)
- HADHB (hydroxyacyl-CoA dehydrogenase trifunctional multienzyme complex subunit beta)
- HDLBP (high density lipoprotein binding protein)
- HLTF (helicase like transcription factor)
- HMBS (hydroxymethylbilane synthase)
- HNRNPDL (heterogeneous nuclear ribonucleoprotein D like)
- HOXD10 (homeobox D10)
- HS3ST1 (heparan sulfate-glucosamine 3-sulfotransferase 1)
- HSBP1 (heat shock factor binding protein 1)
- HSD17B12 (hydroxysteroid 17-beta dehydrogenase 12)
- HSPH1 (heat shock protein family H (Hsp110) member 1)
- IDH3B (isocitrate dehydrogenase (NAD(+)) 3 non-catalytic subunit beta)
- IFT81 (intraflagellar transport 81)
- IGF2R (insulin like growth factor 2 receptor)
- IGHM (immunoglobulin heavy constant mu)
- IGSF3 (immunoglobulin superfamily member 3)
- IL21R (interleukin 21 receptor)
- KCNK15 (potassium two pore domain channel subfamily K member 15)
- LDB3 (LIM domain binding 3)
- LIG3 (DNA ligase 3)
- MAPKAPK5-AS1 (MAPKAPK5 antisense RNA 1)
- MELK (maternal embryonic leucine zipper kinase)
- MROH9 (maestro heat like repeat family member 9)
- NKAPD1 (NKAP domain containing 1)
- NTRK2 (neurotrophic receptor tyrosine kinase 2)
- NUP133 (nucleoporin 133)
- OLFML2B (olfactomedin like 2B)
- OSER1 (oxidative stress responsive serine rich 1)
- PDE4DIP (phosphodiesterase 4D interacting protein)
- PFKL (phosphofructokinase, liver type)
- PIP4K2A (phosphatidylinositol-5-phosphate 4-kinase type 2 alpha)
- PPP1R12B (protein phosphatase 1 regulatory subunit 12B)
- PPP2R5D (protein phosphatase 2 regulatory subunit B'delta)
- PROM1 (prominin 1)
- PTPN22 (protein tyrosine phosphatase non-receptor type 22)
- RAI14 (retinoic acid induced 14)
- RETREG2 (reticulophagy regulator family member 2)
- RFX5 (regulatory factor X5)
- RITA1 (RBPJ interacting and tubulin associated 1)
- RRN3 (RNA polymerase I transcription factor RRN3)
- SBSPON (somatomedin B and thrombospondin type 1 domain containing)
- SUGCT (succinyl-CoA:glutarate-CoA transferase)
- TALDO1 (transaldolase 1)
- TANC2 (tetratricopeptide repeat, ankyrin repeat and coiled-coil containing 2)
- TLR4 (toll like receptor 4)
- TWF2 (twinfilin actin binding protein 2)
- USP14 (ubiquitin specific peptidase 14)
- YIPF1 (Yip1 domain family member 1)
- ZNF593 (zinc finger protein 593)
- ZNF783 (zinc finger protein 783)
- ZNF79 (zinc finger protein 79)
- ZNHIT2 (zinc finger HIT-type containing 2)
- ZNHIT6 (zinc finger HIT-type containing 6)
- ZSCAN18 (zinc finger and SCAN domain containing 18)
- ZSCAN2 (zinc finger and SCAN domain containing 2)
- ZSCAN5A (zinc finger and SCAN domain containing 5A)
- ZSWIM1 (zinc finger SWIM-type containing 1)
